Organism: Homo sapiens
Source: Enrichr library RummaGEO DrugPerturbations 2025
Set type: genes differentially expressed after treatment with a drug or compound
Resource: https://rummageo.com/

Up-regulated or higher (911):
WDR11 KRTAP5-4 CTSL TMEM106A GPRIN2 COX7A2L KRT12 PYCR1 ZNF70 MTUS1 TMEM263 ENPP5 BIVM CHGA COG6 PTEN SESN2 GOLGA2 PRSS23 N4BP3 ANKRD42 ULBP1 C6orf132 SLCO1B1 TMEM150A
CCN5 UNC5A RUSF1 NBPF10 DMXL2 BOD1 NUCB2 FLVCR1 ZBED3 RAB4A ERFL GMPR TMEM97 SOAT2 ITGA2 CALCOCO1 MVD L3HYPDH HEATR5A CFAP73 EIF2AK3 EEF2K NCK1 YIPF3 C5orf63
COL12A1 PRKD2 CHMP1B METTL21A ZNF154 SYT17 P2RY6 SHISAL2A GRB10 TRIM56 ALKBH3 BTN3A3 SYN3 NRBP2 RUNX3 SEC23A MYO5A DNAJC10 TFCP2L1 VPS13C PMM2 NPIPB13 FURIN FOXO3 C13orf46
GATAD1 COPB2 FBXL2 SLC26A2 PBXIP1 ITPRIPL2 RHOU DMKN SMIM11 NEK9 TTC3 DMGDH KIF21B LRATD2 SLC7A1 PLA2R1 TSEN15 KIZ SCD HLX MRTFA AVPI1 CABCOCO1 KHK LARP1B
PILRA TMEM248 TMF1 KCNAB1 NGLY1 IBTK KCNIP3 MRO NECAB3 CCNP CARMIL3 PSEN2 KCNK6 IL6R EPB41L4A PLB1 ARFGEF2 MYLK FGFBP2 CDNF HRK EML6 GOLGB1 YIPF5 GSTM3
ZNF550 NIBAN1 PPM1M CCN3 SNX33 GRB14 SEL1L3 ZFC3H1 PDE4B HDLBP GARNL3 LPO MAP4 NR4A3 TMEM167B CD160 MTURN MGST3 ARFGEF3 ZDHHC11B PPARA GP1BA KCTD7 PTPN22 IDI1
COL15A1 FAHD1 SMOC1 CITED2 SLC6A17 MAP3K21 GREB1 PP2D1 CELSR3 ISCA1 CYBRD1 DNHD1 KSR2 FOXJ2 APH1B SLC30A5 DYRK3 OGA MON1B CST7 UFM1 CSRP1 RCN3 NBEA SCARA5
PRRT1 STAT2 SH3BP4 SCFD1 GARRE1 SYTL5 FAM117A SEC24A MAP6 PTGES GOSR2 PKIG GNAL PRDM4 SGSM1 SPATS2L FAM124A TAS2R3 RIMS4 LRRC23 TSC22D3 HOPX SLC16A4 PDE4DIP MAPT
KIAA1549 HGSNAT ZNF460 ARIH2 ZNF862 ENTREP1 TGFBR1 MTHFR DENND10 ZFYVE9 SYNGAP1 ENTPD7 NXPE3 GOLGA8B ANKRD36C CD55 GOPC RAB39B AZIN2 URB1 FBXW2 ZNF577 VAT1 PCSK9 BBS9
RPS6KC1 BPNT2 MNT PXDC1 CRYBG3 L1CAM CATSPERG UST PCYOX1L EPGN AQP3 COG3 PHKB GNG7 FNDC3A NFX1 ABHD4 TUBE1 FNBP4 GOLGA3 FBXW8 SERPINB6 ATM MXD4 RASAL3
MGAT5B WIPI1 PAPSS2 SCFD2 GPNMB TTC17 XPOT IARS1 SPIN3 SLC7A11 MAGEH1 SLC16A14 PANK3 TCP11L1 HYOU1 ASAP3 C20orf96 ZNF674 CYP1B1 HDAC5 GAS6 SLC46A1 TP53BP1 COPB1 ADHFE1
PARP4 NBPF1 HECTD4 PDE8A CNST SKIC3 SEC13 PPARGC1B ASNS CPE DPY19L3 TACC2 PDE7B AFF1 ZNF331 CAMKK2 SH3GLB1 SIKE1 DMTF1 REELD1 DDIT4L SLC2A11 TMEM231 ZNF621 ELOVL6
SLC23A3 AHI1 GFPT1 SCN3B TTLL11 GPR27 DXO VAMP1 SUCO FRMPD1 ACAD10 LMO1 TPCN1 MAP2K6 HS1BP3 ETS2 ASS1 UBFD1 RALGPS1 SGTB HPCAL1 MAP1B ISG20 SNPH SLC7A5
NUDT16 YARS1 KRT86 SEC61A1 SCML1 ZSCAN1 FBLN5 GK5 FIBIN SLC6A9 CEP290 MEIS1 HYAL3 BAIAP2L2 VWDE PTP4A1 KDELR3 CRTC3 LPIN1 SLC35E1 RAB30 SIAH2 DHDDS SEC22B GRAMD1B
CALCOCO2 TCFL5 RHCE LPP TBC1D20 CC2D2A CLIP3 GSTM1 TMEM139 MOB3B PCDHB16 SERHL2 TMEM25 C11orf24 NPHP3 RING1 PDE4A RGPD1 PSAT1 BHLHA15 SLC39A7 NQO1 LMAN1 FAM149B1 SLC1A4
KNDC1 NUS1 POLR3D EVI5 RTL8C TMEM154 NPAS2 DIRAS2 KDELR2 MYPN GCC1 FAM114A1 PCYOX1 SPRYD3 TMEM39A CCL28 VSIG2 F2R ARV1 SRGAP2 DCLK2 INPP5J DZIP1L ZMYM2 TMEM184B
GSDME IFT122 WNT5A PJA2 NDEL1 JDP2 PRSS16 AGBL2 ADRA1D KDM4E SHFL GSTM2 ATP11A INPP4A NNMT INHBC BET1 ARHGAP6 AHR PANX2 TLCD2 ULK4 SLC43A1 ZBTB38 OCEL1
ECH1 RASA3 HBEGF PNPLA3 PGM3 NOTCH2NLC DCAF10 SPATA31G1 GLT8D2 ATP10B DNAH1 CUX1 ACSL1 NTSR1 TTC39C SEC23B SLC25A36 EPRS1 GOLT1B RHOB USP36 GMNN SARS1 POGLUT3 RALGAPA2
VAMP2 RNF41 ATF4 ZBTB25 POU6F1 IL3RA RFXAP RAP1GAP MAN2B2 TRIM25 PDXDC1 FAM184B SQLE CREB3L4 RGL3 MSLN SYTL1 HACD4 MCOLN3 SVEP1 SLC16A13 PIR MUC15 LGALSL LPAR3
DHCR7 PTPRU DUSP12 COL18A1 KRTAP5-2 RASSF3 RAPGEF2 MYSM1 FKBP14 DDIT3 KIF26B CREBL2 TMOD2 CACNB1 WARS1 TNFAIP1 GMPPA SH3PXD2B HSPG2 TMED2 ASB9 NSUN4 PCNX2 RPLP0 ARF4
ARSD RCAN3 NOL6 TMTC1 MYLK3 NBAS NRBF2 MPC1 STXBP1 TM7SF2 JAK3 TMEM86A UGDH WDR41 PRDX5 NUPR1 SLC30A1 C1D PDK4 NPIPB5 SLC9D1 KRT81 PNMA8A TDRKH WNT8B
PHGDH BMP8B USP45 EMILIN1 USP40 TXNDC15 TSPYL2 ACSS2 SRPRA C5AR1 N4BP2L2 B4GALT1 ADM2 PARP6 ALDH18A1 ZFP28 AKTIP FYN ENOX1 TNIK ZNF319 MYO7A LOC102724428 FAM8A1 RPS6KA2
OGT MID2 TP53INP1 DESI2 PCDHGB3 SYVN1 LYST MORF4L2 KLHL31 ACSL4 NR4A2 KRT83 PKDCC RASSF10 UBR4 LRRK1 DENND1C FYRD1 SNED1 BAG1 BDKRB2 TULP3 MSTO1 INKA2 ZBED1
UNC13B UAP1 AHNAK ICA1 SCLY TUBA1A CHRND NPM2 AKR1B10 TTC39B CES3 SLC25A27 ZNF528 SLC30A4 GPR107 WDR45 PDIA5 SURF4 SDR42E1 ZSCAN30 ALOX12B YIPF2 RHOV WHRN ANKRD11
ERN1 EDC3 COPA DIP2C NAA80 ALDH3B1 SH3BP5 BCAR3 CERCAM OVGP1 HOOK3 DLG5 MSRB3 KLF13 SPTY2D1 GRID2IP CFAP92 FEM1B SIRT2 ADCY9 ACOT11 TPRG1L SLFN5 ZFAND1 ECM2
GALNT12 SLC45A4 INSIG1 SLC39A13 ABLIM1 ANKRD36B RPGRIP1 TXNDC11 CFAP263 AHNAK2 CA5B AARS1 LRRC3 HTRA1 TMED3 SMOX TFF1 CHAC1 CMBL WIPF3 GPX8 LIPE AGO3 LDLRAD1 SLC25A42
CHCHD7 HOXA9 PDP2 UNC13A OAZ3 ZNF587 SLC31A1 KLHL2 RNF216 COG5 RGS16 NSDHL RINL SYBU CNGB1 SLC13A3 PITPNM2 PIP5K1B MAP3K8 CATSPERB CBFA2T2 VWA7 GARS1 ZCCHC7 MMP1
ERBB2 GPR179 LATS2 IQSEC1 GABARAPL1 C1orf116 RAB3GAP2 TENT5A SC5D ANXA6 RNF213 SCGB1D1 SEMA3G MAPK4 SNX1 KAZALD1 SLC1A1 FAM43A ATXN2L MCTP2 JRKL EIF2D ALG11 TBL1X MARVELD1
XBP1 PTGES2 FOLR2 ALDH2 PAPPA CCDC149 NTNG2 NADK2 MAB21L3 QPRT PPP1R3C GARIN5B FAM199X IDH1 ZZEF1 ARL2BP CDS2 RETSAT CBX4 ZBTB47 SELENBP1 HERPUD1 SQSTM1 COPG1 PEBP4
ZIC4 B4GALNT3 MYLK4 MINDY2 MOSPD2 ZHX3 ANKHD1 CALU CDON GADD45G TBATA MINAR1 CYP39A1 PLAGL1 VPS39 KSR1 KCNMB3 DOCK5 ERG28 DNAAF9 PLEKHH1 FGFBP1 FBXL16 CDKL1 SEC16A
PRXL2A ARCN1 KDM4A NUCB1 EVA1C IL2RB TMEM42 INTS10 ABHD14B SZT2 TMEM170B TNFSF4 CELF5 ZNF417 TBC1D16 STX5 THNSL2 CLCN6 SARM1 LARP6 CDC42BPA NEK5 GALNT3 FKBP7 CAPRIN2
ATOH1 CCDC40 UBA5 AGO4 HSPA5 NBPF12 RHOQ SLC25A23 NTN5 CLIP4 OBSCN ARSG TMPRSS3 FRG2C TXNRD3 FSCN1 COL4A5 CAPN3 SEC31A KRTAP5-1 SEMA7A LMBR1 RSRP1 CSGALNACT1 SETX
PDE4D PMS2 DAAM2 PDE8B RHOBTB2 STC2 NR3C1 RASD1 MN1 MCF2L IL1RN PXMP2 DUSP16 BLTP1 CYP51A1 LARS1 ARFIP2 RIMS3 RIOX2 KIAA0319L ZMYND12 LPGAT1 CD302 SLC29A2 ICAM3
DNAJC4 B3GNT9 GPR135 MOCOS SNTB1 LTBP4 TEX35 EPHA4 DUSP3 STEAP4 MLXIPL PXK DENND5B ZMYM5 P2RX7 PTCD2 TDRD5 PPM1K PLD3 CLSTN3 DDR2 FAM107B TMEM214 SNCA CALHM2
ZNF391 PCDH7 SHMT2 TBC1D32 TSLP RRBP1 GDA C1QTNF6 ZBED6 DCTN5 RNF125 DDX17 MMAB ALDH1L2 NDFIP1 LRATD1 PPM1H PLPP5 RNF187 DOCK3 MAGED1 BTN3A1 NCR3LG1 MYO5B ADGRV1
RHOBTB1 RHOBTB3 ACLY LEKR1 SLC22A17 KLHDC7B SEC24D CLCN4 KLRC1 KCTD15 SFXN3 RWDD2A PLA2G6 SMIM10L2B GPATCH2L MON2 CDC42EP2 MAGED2 PRSS56 TSC22D1 YIF1A CYP1A1 MROH7 QNG1 CUL7
THEMIS2 ZDHHC9 GUCY2C ERLEC1 RTL10 ENTPD2 GSTK1 CHRNA9 CD163L1 ZSWIM6 PNRC1

Down-regulated or lower (1403):
AADAC, AAGAB, ABCB9, ABCC3, ABCD3, ACAA2, ACADVL, ACKR2, ACOT7, ACP2, ACP3, ACSL5, ACTG1, ACTL6A, ACTN1, ACTR1A, ACTR2, ACTR3, ADAMTS4, ADGRE5, ADGRF1, ADGRF4, ADGRF5, ADGRL1, ADORA1,
ADORA2B, ADRB2, AFAP1, AGFG2, AGO2, AGR2, AHCY, AK1, AK4, AKIRIN2, AKR1B10, AKT1, ALDH1A3, ALDH7A1, ALDH9A1, ALG6, ALG8, ALYREF, AMOTL2, ANK1, ANKRD22, ANKRD44, ANKRD54, ANLN, ANP32B,
ANP32E, ANXA1, ANXA2, AP1B1, AP1M2, APCDD1, APEH, APLP1, APOBEC3B, APOL1, APOL3, APOL6, APOO, AQP5, ARHGAP11A, ARHGAP19, ARHGDIA, ARHGEF2, ARHGEF39, ARID5A, ARL2, ARL4C, ARL6IP1, ASF1A, ASF1B,
ASRGL1, ATAD2, ATAD5, ATL1, ATP1A4, ATP2A2, ATP5MF-PTCD1, ATP5PB, ATP6V1B2, ATPSCKMT, ATRNL1, ATXN10, ATXN7L2, AUNIP, AURKA, AURKAIP1, AURKB, AXIN2, AZIN1, B3GLCT, B3GNT2, B3GNT3, B4GALT5, B9D2, BARD1,
BARX2, BCAP31, BCKDK, BCL10, BCL2L1, BCL2L12, BICD2, BIRC3, BIRC5, BLM, BLMH, BLOC1S3, BMP3, BMP4, BNIP2, BOLA2B, BORA, BPNT1, BRCA1, BRIP1, BRIX1, BST2, BTBD3, BTN2A1, BUB1,
BUB1B, BUB3, BZW1, C11orf98, C21orf58, C5orf34, C9orf40, CACYBP, CALB2, CALML5, CAMK2N1, CAMTA1, CAND1, CANT1, CAPN1, CAPN2, CAPZB, CARHSP1, CARM1, CASP14, CASP7, CASZ1, CAV1, CAVIN1, CBFB,
CBX2, CBX3, CCAR2, CCDC150, CCDC160, CCDC24, CCDC85B, CCDC86, CCHCR1, CCL22, CCM2, CCNA2, CCNB1, CCNB2, CCND1, CCNE1, CCNE2, CCNF, CCT2, CCT3, CCT4, CCT5, CCT6A, CCT7, CCT8,
CD22, CD24, CD2BP2, CD82, CDAN1, CDC20, CDC25A, CDC25B, CDC25C, CDC42EP4, CDC42SE1, CDC45, CDC6, CDCA2, CDCA3, CDCA5, CDCA8, CDH15, CDK1, CDK2, CDK2AP1, CDKN2D, CDKN3, CDT1, CEACAM6,
CEBPA, CELF1, CENPA, CENPF, CENPH, CENPI, CENPK, CENPL, CENPM, CENPN, CENPO, CENPQ, CENPU, CENPW, CEP135, CEP15, CEP192, CEP41, CEP55, CEP72, CEP76, CEP78, CEP85, CERS1, CERS2,
CES1, CFAP119, CHAC2, CHAF1A, CHD3, CHEK2, CHST14, CHSY1, CHTOP, CIAO2A, CIART, CIP2A, CKAP5, CKS1B, CKS2, CLDN16, CLDN8, CLEC7A, CLN6, CLPB, CLSPN, CLTA, CMTM6, CMTM7, CMYA5,
CNIH1, CNIH2, CNN3, CNTROB, COASY, COL5A2, COPG2, COPS3, COQ8A, COQ8B, CORO1A, CORO1C, COTL1, COX15, COX17, COX7B, CP, CPOX, CPSF4L, CRABP2, CRACDL, CRIM1, CRISPLD2, CRK, CRLF3,
CRPPA, CRY1, CRY2, CRYBG2, CSE1L, CSTF2, CTDSPL, CTNNAL1, CTNNB1, CTPS1, CTSB, CTSD, CTSV, CTXN1, CUL3, CWF19L1, CX3CL1, CXCL16, CXCL17, CYFIP1, CYRIB, DAB2IP, DAGLB, DARS2, DAZAP1,
DBF4B, DCAF15, DCK, DCP2, DDIAS, DDR1, DDX20, DDX39A, DDX5, DEPDC1, DEPDC1B, DEPP1, DHDDS, DHRS7B, DHTKD1, DHX15, DHX16, DHX30, DHX8, DHX9, DIAPH1, DIAPH3, DKC1, DKK1, DLGAP5,
DMBX1, DNA2, DNAJA1, DNAJA2, DNAJB1, DNAJC9, DNMT3B, DOHH, DOK7, DOLPP1, DONSON, DPP3, DPYD, DSCC1, DTL, DTX3L, DTX4, DTYMK, DUSP10, DUSP5, DUSP6, DYNLL1, DYRK1A, DYRK2, E2F2,
E2F7, E2F8, ECE1, ECHS1, ECT2, EDAR, EDN2, EEIG2, EEPD1, EFHD2, EFNA3, EFNB1, EFTUD2, EGR1, EGR2, EHD1, EIF2B3, EIF3B, EIF3I, EIF4A1, EIF4E, EIF5A2, EIF5AL1, ELAC2, ELAVL1,
ELOF1, ELOVL2, EME1, EMP1, ENC1, EPB41L2, EPB41L4B, EPHB3, EPHB4, ERCC6L, ERI1, ERI2, ERP27, ESCO2, ESPL1, ESRP2, ETF1, ETFA, ETV1, ETV4, ETV5, EVA1A, EWSR1, EXO1, EXO5,
EXOC2, EZH2, EZR, FAABTP, FAAP24, FAM111A, FAM111B, FANCA, FANCB, FANCD2, FANCG, FANCI, FBLN1, FBXO5, FEN1, FGF13, FIRRM, FKBP4, FKBPL, FMNL3, FMO4, FOSL1, FOXD2, FOXI1, FOXO6,
FOXQ1, FRMD6, FSTL4, FTH1, FUS, FUT8, FXR2, FXYD6-FXYD2, FZD2, FZD5, FZD7, GABPB1, GADD45A, GALP, GANAB, GAS2L1, GBE1, GBP1, GEMIN4, GEN1, GET3, GGCT, GGCX, GGH, GGT5,
GID8, GINS1, GINS2, GINS4, GIPC1, GJA5, GJB3, GKN1, GM2A, GMEB2, GMNN, GMPS, GNB1, GPC4, GPD1L, GPN1, GPR108, GPR137, GPSM2, GRAMD2A, GRB7, GRHL1, GRHL2, GRHL3, GRK5,
GRK6, GRTP1, GSDMC, GSTCD, GTF2I, GTF3A, GTF3C5, GTSE1, GYG1, H2AJ, H2AX, H2AZ2, H3-3B, HADH, HAGH, HASPIN, HAT1, HAUS8, HDAC1, HDAC2, HDAC9, HELLS, HJURP, HLF, HMCES,
HMGA1, HMGB1, HMGB2, HMMR, HNRNPA1, HNRNPA3, HNRNPAB, HNRNPK, HNRNPL, HNRNPM, HOMER3, HOXC11, HOXC13, HPRT1, HPSE, HR, HRNR, HROB, HS3ST1, HS6ST2, HSD17B4, HSF2, HSP90AA1, HSP90AB1, HSP90B1,
HSPA4, HSPB1, HSPD1, HSPE1, HSPH1, HUNK, HYLS1, ICMT, ICOSLG, ID1, IDH2, IER5L, IFFO2, IFIT1, IFIT3, IFNAR1, IFNGR2, IFRD2, IGFBP3, IGFBPL1, IGSF3, IKBKE, IL22RA2, IL27RA, ILF3,
INAVA, INCENP, INPP5B, INTS14, IP6K2, IPO11, IPO5, IQGAP3, IRAG1, IRAK1, IRF1, IRF2BP1, IRS1, IRX6, ITGA3, ITGA6, ITGA9, ITGAM, ITGB3BP, ITGB4, ITGB5, IVL, JADE1, JADE2, JADE3,
JAG1, JPT1, KARS1, KBTBD2, KCMF1, KCNK5, KCNS1, KCTD9, KDM1A, KDM2B, KHDRBS1, KIAA0040, KIAA0319, KIF11, KIF14, KIF15, KIF18A, KIF18B, KIF20A, KIF22, KIF23, KIF24, KIF2C, KIF4A, KIFBP,
KIFC1, KIRREL1, KLC3, KLHL18, KLK10, KLK6, KLK8, KLK9, KMO, KMT5B, KNL1, KNSTRN, KPNA2, KPNA6, KPNA7, KRT14, KRT15, KRT16, KRT19, KRT23, KRT5, KRT6A, KRT6B, KRT75, KRT8,
KYAT3, KYNU, LAMA4, LAMC1, LAS1L, LBR, LDHA, LDHB, LFNG, LGALS9, LHFPL6, LIN9, LMNA, LMNB1, LMNB2, LMO2, LNX1, LOC102724023, LONRF3, LPCAT2, LRG1, LRIG1, LRPPRC, LRR1, LRRC1,
LRRC4, LRRC8C, LRRC8E, LSG1, LSM11, LSM4, LSR, LURAP1L, LUZP1, LYN, LYPD2, LYSMD2, MAB21L4, MACROH2A1, MAD2L1, MAFB, MAG, MALL, MAP1S, MAP2K7, MAP3K14, MAP3K20, MAP3K5, MAP3K6, MAP7D1,
MAPKAPK3, MAPRE1, MARCKS, MARK2, MASTL, MCL1, MCM10, MCM3, MCM4, MCM5, MCM7, MCM8, MCMBP, MCOLN1, MCRS1, MDFI, MDM2, MED11, MED6, MELK, METTL4, MFGE8, MFSD11, MGAT5, MGP,
MICALL1, MICB, MIDN, MIS18A, MMP25, MMP7, MPDU1, MPP2, MRAP, MRM2, MRPL11, MRPL18, MRPL20, MRPL30, MRPL35, MRPL36, MRPL39, MRPL40, MRPL41, MRPL44, MRPL51, MRPL9, MRPS17, MRPS18B, MRPS2,
MRPS22, MRPS35, MRPS6, MRPS7, MRTO4, MSRB1, MT1X, MT2A, MTA2, MTBP, MTCH2, MTCL1, MTF2, MTFR2, MTHFD1, MTSS2, MX1, MXD1, MXD3, MYBL2, MYEOV, MYH9, MYL12A, MYL12B, MYL9,
MYO18A, MYO1B, MYO1E, MYOF, MZT1, NAA60, NAB2, NACC1, NACC2, NANOS1, NAP1L4, NAT8, NCAPD2, NCAPD3, NCAPG, NCAPG2, NCAPH, NCBP2L, NCS1, NDC1, NDC80, NDE1, NDRG2, NDUFA2, NDUFS2,
NDUFS5, NDUFV2, NECTIN1, NECTIN2, NEK2, NELFCD, NEMP1, NETO2, NEURL1B, NEURL3, NFATC2IP, NFATC4, NFKBID, NGEF, NIF3L1, NKX1-2, NKX3-1, NLRP2B, NME1, NMU, NOC2L, NOL11, NPM1, NPPC, NPTN,
NRDC, NRF1, NRG2, NRGN, NRIP1, NRM, NSD2, NSUN2, NUDCD1, NUDT1, NUF2, NUP107, NUP160, NUP188, NUP205, NUP50, NUP62, NUP93, NUSAP1, OAS3, OAT, OIP5, OLFM2, OLFM4, OLFML3,
OSGIN1, OVOL1, PABIR2, PABPC4, PADI2, PAICS, PAQR7, PARP14, PBK, PCBP2, PCDH8, PCLAF, PCNA, PDAP1, PDCD2L, PDE12, PDGFB, PDGFC, PDHB, PDIA4, PDLIM1, PDLIM5, PDSS1, PER2, PER3,
PERP, PEX19, PFKFB3, PGM2L1, PGRMC1, PHEX, PHF19, PHLDA1, PHLDA2, PHLDB1, PIAS4, PIGO, PIGU, PIGW, PIK3R3, PIMREG, PITHD1, PITPNM3, PKM, PKMYT1, PKN3, PKP2, PLAAT3, PLAAT4, PLCH1,
PLEKHA4, PLEKHA6, PLEKHG2, PLEKHO1, PLIN3, PLIN4, PLK1, PLK4, PLS3, PLXNA2, PLXNB2, POC1A, POLA1, POLA2, POLD1, POLD3, POLE, POLE2, POLK, POLR1A, POLR1E, POLR1G, POLR2D, POLR2J, POLR3K,
POP7, POTEF, PPA1, PPARD, PPCDC, PPIF, PPIL1, PPME1, PPP1CA, PPP1CC, PPP1R1B, PPP1R8, PPP2R1B, PPP2R3C, PPP3R1, PPP4C, PPP4R1, PPP5C, PPY, PRAG1, PRC1, PRDM15, PRDX2, PRELID2, PRG2,
PRICKLE1, PRIM2, PRKCD, PRKCH, PRNP, PROM1, PRPSAP1, PRR11, PRRX2, PRSS27, PSG5, PSG9, PSMA4, PSMB7, PSMB8, PSMC3, PSMC3IP, PSMC5, PSMD1, PSMD11, PSMD12, PSMD2, PSMD3, PSMD6, PSME1,
PSME2, PSRC1, PTBP1, PTCD3, PTDSS1, PTGER2, PTGES3, PTGFRN, PTGIS, PTK2B, PTK7, PTPN11, PTTG1, PTTG1IP, PUF60, PXDN, PYCARD, PYDC1, RAB11A, RAB11FIP1, RAB20, RAB33B, RACGAP1, RAD18, RAD21,
RAD51, RAD51AP1, RAD54B, RAD54L, RAD54L2, RAI1, RALB, RALY, RAN, RANBP1, RANGAP1, RAP2B, RAPGEF3, RAPGEF5, RARG, RASGEF1B, RASL10B, RBBP4, RBBP7, RBM14-RBM4, RBM15, RBM38, RBMX, RCC1, RCC1L,
RCC2, RCCD1, RDH10, REEP4, RELL1, REXO2, REXO5, RFC2, RFC3, RFC4, RFC5, RFT1, RFWD3, RGS12, RHBDL2, RIPK4, RIPOR2, RMC1, RMI1, RNASE7, RNASEH2A, RNASEH2B, RND3, RNF115, RNF26,
RNPS1, RPN2, RPP25L, RPP30, RPS6KA1, RPS6KA5, RPUSD3, RRM1, RRM2, RRN3, RRP1B, RTTN, RUMY1, RUNX1, RUVBL1, S100A10, S100A13, S100A2, S100A3, S100A7, S100A7A, S100A9, S1PR3, SAAL1, SACK1D,
SAE1, SAMD1, SAMHD1, SAP30, SAPCD2, SARS2, SBK1, SCD5, SCN1B, SCPEP1, SDC1, SDHB, SEC14L3, SEH1L, SEMA3F, SEMA4B, SEMA5A, SEMA6B, SENP3, SEPHS1, SEPHS2, SERINC5, SERPINA3, SERPINA5, SERPINB1,
SERPINH1, SET, SF3B3, SFXN5, SGO1, SGO2, SH3BP1, SH3RF1, SH3TC2, SHB, SHCBP1, SHLD1, SHROOM3, SIX1, SKA1, SKA3, SLC12A2, SLC13A2, SLC1A3, SLC20A1, SLC22A2, SLC25A10, SLC25A13, SLC25A15, SLC25A19,
SLC25A5, SLC29A1, SLC35F2, SLC37A1, SLC39A10, SLC43A2, SLC43A3, SLC44A2, SLC4A11, SLC4A2, SLC52A3, SLC5A1, SLC5A6, SLC6A14, SLC6A2, SLC71A2, SLC9A8, SLCO2A1, SLCO3A1, SLIRP, SLITRK6, SLPI, SLTM, SLX4, SMAD3,
SMAD6, SMARCB1, SMARCD2, SMIM29, SMIM7, SMPD2, SMPD3, SMPD4, SMTN, SMURF1, SNAPIN, SNN, SNRNP48, SNRPA1, SNRPG, SNX5, SOCS1, SORBS1, SORT1, SOX11, SOX4, SP6, SPAG5, SPC24, SPC25,
SPCS1, SPDL1, SPHK1, SPINDOC, SPMAP2, SPNS3, SPRED1, SPRY4, SPTSSB, SRC, SRCIN1, SRGAP2, SRPK1, SRSF2, SRSF3, SRSF7, SSBP1, SSX2IP, ST14, ST3GAL5, ST6GALNAC5, ST8SIA1, STARD13, STARD7, STARD8,
STAT1, STAT3, STIL, STIP1, STK10, STK17B, STK24, STK35, STMN1, STOM, STRA6, STRIP1, STS, STT3B, SUDS3, SULT1A2, SUN2, SUSD3, SUV39H1, SUV39H2, SWAP70, SYT6, TACC3, TACO1, TACR1,
TACSTD2, TADA3, TAF5, TALDO1, TANK, TASL, TBC1D1, TBC1D2, TBC1D31, TBCC, TBL1XR1, TCF19, TCOF1, TCP1, TDP1, TEAD3, TEAD4, TEDC2, TEF, TENT4A, TESMIN, TEX30, TFDP1, TGFB2, THAP4,
THNSL1, TIAM1, TICRR, TIMELESS, TIMM10, TIMM13, TIMP1, TINAGL1, TINCR, TIPE1, TJP2, TK1, TLNRD1, TLR1, TM4SF1, TMEM106C, TMEM107, TMEM138, TMEM187, TMEM201, TMEM237, TMEM245, TMEM38A, TMEM40, TMEM51,
TMEM54, TMEM63A, TMEM9B, TMOD1, TMPRSS13, TMPRSS2, TMPRSS4, TMX2, TNFAIP8, TNFRSF11A, TNFSF18, TNIP1, TNNC1, TNS2, TNS3, TOE1, TOMM22, TONSL, TOP2A, TP53RK, TP73, TPK1, TPX2, TRAIP, TRAPPC2L,
TRAPPC3, TRIB2, TRIM41, TRIM6-TRIM34, TRIM8, TRIOBP, TRIP10, TRIP13, TRMT10C, TRMT2B, TROAP, TSC22D2, TSLIG3B, TSPAN1, TSPAN2, TSPAN3, TSR1, TTC31, TTC9, TTF1, TTF2, TTK, TTLL12, TTLL4, TUBB,
TUBB4B, TUBD1, TUBGCP3, TUSC3, TWNK, TYMS, U2AF1, UBA2, UBASH3B, UBE2C, UBE2M, UBE2N, UBE2S, UBE2T, UCP2, UFD1, UGP2, UHRF1, UNG, UPF1, UQCRC1, UQCRFS1, USF1, USP5, UXS1,
VASN, VBP1, VCL, VDAC1, VDR, VMP1, VPS16, VPS37B, VPS72, VRK1, VSIG10L, VTCN1, VWA1, WDR1, WDR33, WDR53, WDR62, WDR77, WEE1, WLS, WNT10A, WNT3, WNT6, WRAP53, WRNIP1,
WSB2, WT1, WTAP, WWC3, XPO1, XRCC4, XRCC6, XRN2, XTBD1, XXYLT1, YAP1, YBX2, YBX3, YPEL1, YWHAB, YWHAG, YWHAQ, ZBTB10, ZBTB5, ZDHHC12, ZDHHC13, ZDHHC5, ZFP36, ZFP36L2, ZFP57,
ZGRF1, ZMYND15, ZMYND8, ZNF101, ZNF143, ZNF180, ZNF217, ZNF300, ZNF365, ZNF395, ZNF486, ZNF551, ZNF624, ZNF684, ZNF695, ZNF701, ZNF703, ZNF704, ZNF706, ZNF726, ZNF784, ZNF850, ZNF90, ZNFX1, ZPLD1,
ZSWIM4, ZWILCH, ZWINT

Gene set: GSE135514 2 V 9 DASATINIB HUMAN
Study: GSE135514
